CRCGN014_HEPG2_3H:I15
Homo sapiens, Harmonizome dataset Carcinogenome Chemical Perturbation Carcinogenicity Signatures

monoethylhexylphthalate 40.0 um perturbation at 3 h in HEPG2 (Carcinogenome)

Set type: small molecule perturbation
Association: gene-small molecule perturbation associations by differential expression of gene following small molecule perturbation
Measurement: gene expression by L1000 assay

Increased expression (28):
ANO1 CHMP6 HERC6 P4HTM DIPK1A IKZF1 EPHB2 FZD7 CLPX C2CD2 MLLT11 STK10 SIRT3 PEX11A VGLL4 PFKL ABCC5 BZW2 TIAM1 TBC1D10C TIMM17B CGRRF1 TREM1 IKBKE SLC12A8
KLHL9 KCNK1 STIMATE

Decreased expression (15):
- CCNB2 (cyclin B2)
- ITFG1 (integrin alpha FG-GAP repeat containing 1)
- ITGAE (integrin subunit alpha E)
- ST6GALNAC2 (ST6 N-acetylgalactosaminide alpha-2,6-sialyltransferase 2)
- PLK1 (polo like kinase 1)
- PKIG (cAMP-dependent protein kinase inhibitor gamma)
- LDHD (lactate dehydrogenase D)
- TRIB3 (tribbles pseudokinase 3)
- THAP11 (THAP domain containing 11)
- OXA1L (OXA1L mitochondrial inner membrane insertase)
- TUBB6 (tubulin beta 6 class V)
- P2RX5 (purinergic receptor P2X 5)
- DNM1L (dynamin 1L)
- DNMT3A (DNA methyltransferase 3 alpha)
- IDH1 (isocitrate dehydrogenase (NADP(+)) 1)
